Organism: Rattus norvegicus
Source: Enrichr library DrugMatrix
Set type: genes differentially expressed in rat or human cells and tissues after a compound
Resource: https://ntp.niehs.nih.gov/drugmatrix/

Up-regulated or higher (353):
Abcf2, Acaa2, Acp5, Acta2, Actl6a, Acy1, Acyp1, Afg3l2, Ahcy, Aif1, Akr1a1, Akt1, Alox5ap, Anapc5, Anp32a, Anxa1, Apobec1, Apoe, Arap1, Arhgdib, Atad3a, Atp5f1a, Atp5f1d, Atp5mc1, Atp5mc2,
Atp5mc3, Atp5mf, Atp5po, Atp6ap2, Babam2, Bcap31, Bmp1, Brk1, Bsg, Bzw2, C18h18orf32, C1qa, C1qb, C1qbp, C1qc, C2, Calm2, Calm3, Canx, Capg, Cavin3, Cd14, Cd63, Cd74, Cfl1,
Cisd1, Clec4a3, Cln6, Cma1, Cmtm7, Cnpy3, Coa5, Col1a1, Col4a1, Col5a1, Col6a1, Col6a3, Comtd1, Copb2, Cope, Cops4, Cops9, Copz1, Coro1b, Cotl1, Cox14, Cox5a, Creld2, Cstb, Ctla2a,
Ctss, Ctsz, Cuta, Cxcl12, Cycs, Ddx1, Degs1, Dek, Dennd4b, Diaph1, Dnajc15, Dnajc3, Dnase1l3, Dnmt1, Dnpep, Dpp7, Dus1l, Eef1b2, Eif2s1, Eif3g, Eif4a1, Emc10, Emg1, Erp29, Etf1,
Fam120a, Fam89b, Fam98a, Fbl, Fbxw5, Fcgr3a, Fcgrt, Fcna, Fcnb, Fem1b, Fermt3, Fkbp11, Flna, Galnt2, Gar1, Gars1, Gda, Ggh, Gja1, Glmp, Glul, Golga7, Gpc1, Gpnmb, Gpx3,
Gpx8, Grn, Gspt1, Gusb, Hck, Hdgfl2, Hikeshi, Hmgn1, Hopx, Hp, Hrg, Hspa5, Hspa8, Hspe1, Ibsp, Ifngr1, Igfbp5, Ikzf5, Ilk, Immt, Ints14, Itm2c, Itpa, Jak3, Jtb,
Kdelr1, Kdelr2, Klf6, Pnp, Lamp1, Laptm5, Lcn2, Lcp1, Ldha, Ldhal1, Lgals3, Lman1, LOC100910973, LOC120101643, Lrg1, Lrp1, Lsp1, Lyar, Lyz2, Macroh2a1, Manf, Map2k1, Mast3, Mbd3, Mdh2,
Med11, Mgp, Mgst1, Micos10, Mif, Mogs, Morc3, Mrfap1, Mrpl17, Mrpl28, Mrpl45, Mrps23, Mrps7, Mrto4, Msrb1, Myh9, Ncln, Ndufaf8, Ndufb8, Nedd8, Cbfb, Nkg7, Nme2, Nomo1, Notch2,
Npc2, Npm1, Npy, Nsa2, Nsun2, Ntmt1, Oas1k, Osbpl9, Ostf1, P4hb, Papss1, Pcolce, Pdcd7, Pdia3, Pdlim1, Pgam1, Pgk1, Pglyrp1, Phb2, Pitpnb, Plac8, Plbd2, Plod2, Polr1h, Postn,
Ppa1, Ppp1r18, Ppp3ca, Prdx1, Prps1, Psma1, Psma4, Psma5, Psma6, Psmb10, Psmb3, Psmb7, Psmb9, Psmc1, Psmd2, Psme1, Psme2, Psmg1, Ptpn7, Pttg1ip, Pyroxd2, Rab38, Rab5if, Rack1, Rbbp7,
Rbm8a, Rcn3, Rexo2, RGD1561181, RGD1563521, Rgs2, Rhog, Ripk3, Rnaset2, Rnf7, Rnpep, Rpl10, Rpl10a, Rpl12, Rpl21, Rpl32, Rps10, Rps15, Rps17, Rps19, Rps20, Rps6, RT1-Da, S100a4, S100a9,
Sae1, Samm50, Sdf2l1, Sdhb, Sec11a, Selenof, Selenop, Selenow, Septin2, Septin9, Serp1, Sf3b2, Sgta, Sh3bgrl3, Shisa5, Skap2, Slc25a3, Slc35c1, Slpi, Smpd1, Snrpel1, Snw1, Snx5, Sod2, Sparc,
Sparcl1, Spcs3, Sptbn1, Srgn, Srm, Srsf11, Ssr2, Stat3, Stk10, Stt3b, Sumo3, Sypl1, Tagln, Tagln2, Tcp1, Tes, Timm13, Timm8a1, Tln1, Tmed10, Tmed2, Tmed7, Tmed9, Tmem147, Tmem176a,
Tmem50a, Tmem97, Tnc, Tor1aip1, Tram1, Trap1, Trim27, Trim28, Tspan3, Tuba1b, Tubb5, Txn1, Tyrobp, Uba2, Unc93b1, Uqcrc2, Uso1, Vdac2, Vim, Vma22, Vps29, Wdr13, Wdr83os, Wipf1, Ybx1,
Ypel3, Zfp36l1, Zfp36l2

Down-regulated or lower (247):
Prc1, Stmp1, Hmga2, Tubb4b, Arhgef18, Nfe2, Top1, Ccni, Ucp2, Gypc, Cnp, Carhsp1, Rbm39, Plcl2, Gclm, RGD1564906, Hmbs, Fcmr, Kcna2, Dhrs11, Tpm4, Pnrc2, Cdr2, Clk3, Rmnd5a,
Eif3h, LOC120102456, Urod, Arl5c, Mki67, Popdc2, Sike1, Gata1, Usp32, Smox, Rbm3, Blk, Banf1, Abcb10, Ca2, Gripap1, Ubqln4, Hmgb1, Dut, Vps51, Hipk1, Usp7, Nxt1, Tlnrd1, Creg1,
Ccna2, Cic, Gsta2, Rec114, Haus4, Dusp7, Ptpn6, Pecr, Alas2, Hbs1l, Cdc45, Capn15, Memo1, Cltc, Zfand6, Wdr45, Syvn1, Kat2b, Ndel1, Incenp, Fmnl3, Tmem131l, Stmn1, Cmpk2, Ube2l6,
Slc4a1, Fam117a, Tspan8, Nptxr, Kel, Abcb6, Mknk1, Mpst, Mrps5, Dlgap5, Atp6v1c1, Dhrs1, Rnf10, Hmgb2, Emb, Mta2, Usp33, Ppp1ca, LOC366772, Akt2, Atosb, Prph, Asb6, Jchain, Fbxo7,
Slc30a9, Asns, Tacr1, Kcnn4, Pan3, Syk, Nedd4l, Rpia, Ncaph2, Btg2, Rb1, Taf4, Cpeb4, Pts, Tmod1, Scn4a, Arl4a, Mkrn1, Rrm1, Maf1, Cib1, Rsad2, Slc16a1, Alox15, H1f0,
Farsb, Phf2, Anp32e, Ip6k1, Als2cl, Stk38, Ankrd13c, Fundc1, Bst1, Mmp14, Tjap1, Mpp1, Ppp1r9b, Rapsn, Faap24, Ncapd2, Rps8, Nudt4, Serbp1, Dennd5a, Resf1, Ybx3, Cdc25b, Trak2, Ghdc,
Glod5, Hypk, Dnajc9, Ppp1cb, Mier1, Lig4, Cdk1, Selenbp1, Cdkn2c, Nap1l4, LOC685548, Rps3a, Khk, Mybl2, Abtb1, Sltm, Minpp1, Bpgm, Cyb5a, Ppp4r3a, Ptpa, Cnppd1, Tfrc, Hip1r, Sdcbp,
Gpcpd1, Prdx2, Fam76a, Luc7l2, Rpl23, Mob2, Hk1, Ctbp1, Furin, Tmcc2, Pabir1, Atg12, Prr14, Lyl1, Snx3, Pklr, Uhrf2, Uqcrh, Isca1, Cd36, Ube2r2, Glcci1, Gclc, Fam174a, Asxl1,
Tprg1l, Pum2, Tpt1, Ppp1cc, Son, Alad, Ccl6, Lbr, Bcas2, Ypel4, Wbp2, Med25, H2ax, Hnrnpk, Nlgn2, Rfc1, Stradb, Fth1, Gadd45a, Pip5k1b, Fn3k, Xpo7, Ube2b, Inhbe, Tarbp2,
Sert1, Cdip1, Prf1, Cxxc5, Zmat2, Bnip3l, Smad5, Hnrnpm, Slu7, Tcp11l2, Fech, Rsrc2, Arf5, Adora3, Mgat3, H2az2, Prpf39, Ptp4a3, Urah, Casp2, Racgap1, Lig1

Set: Podophyllotoxin-4 mg/kg in Corn Oil-Rat-Bone marrow-5d
